CPC020 A549 6H-tizanidine hcl-10.0
Homo sapiens, Enrichr library LINCS L1000 Chem Pert

Set type: genes differentially expressed after treatment with a drug or compound
Resource: https://clue.io/

Up-regulated or higher (88):
- NPEPL1 (aminopeptidase like 1)
- GOSR2 (golgi SNAP receptor complex member 2)
- MFSD1 (major facilitator superfamily domain containing 1)
- KDM4C (lysine demethylase 4C)
- KDM3A (lysine demethylase 3A)
- EPS15 (epidermal growth factor receptor pathway substrate 15)
- SLC5A6 (solute carrier family 5 member 6)
- PTPN22 (protein tyrosine phosphatase non-receptor type 22)
- ASAP2 (ArfGAP with SH3 domain, ankyrin repeat and PH domain 2)
- IFT81 (intraflagellar transport 81)
- ZWINT (ZW10 interacting kinetochore protein)
- ARHGEF7 (Rho guanine nucleotide exchange factor 7)
- DBP (D-box binding PAR bZIP transcription factor)
- IGHM (immunoglobulin heavy constant mu)
- FRZB (frizzled related protein)
- PPIA (peptidylprolyl isomerase A)
- WNT7A (Wnt family member 7A)
- COL4A3 (collagen type IV alpha 3 chain)
- EHD2 (EH domain containing 2)
- HLA-DRA (major histocompatibility complex, class II, DR alpha)
- ELAVL4 (ELAV like RNA binding protein 4)
- PRPF4 (pre-mRNA splicing tri-snRNP complex factor PRPF4)
- CUL5 (cullin 5)
- TRIM13 (tripartite motif containing 13)
- ARID4B (AT-rich interaction domain 4B)
- NPRL3 (NPR3 like, GATOR1 complex subunit)
- ZWILCH (zwilch kinetochore protein)
- ESR1 (estrogen receptor 1)
- GNG5 (G protein subunit gamma 5)
- ASB4 (ankyrin repeat and SOCS box containing 4)
- PKLR (pyruvate kinase L/R)
- REEP4 (receptor accessory protein 4)
- TCF12 (transcription factor 12)
- ZNF451 (zinc finger protein 451)
- HUNK (hormonally up-regulated Neu-associated kinase)
- PMEPA1 (prostate transmembrane protein, androgen induced 1)
- CCL18 (C-C motif chemokine ligand 18)
- NFIB (nuclear factor I B)
- PIGF (phosphatidylinositol glycan anchor biosynthesis class F)
- PBX1 (PBX homeobox 1)
- PLS1 (plastin 1)
- HAVCR1 (hepatitis A virus cellular receptor 1)
- ARHGAP28 (Rho GTPase activating protein 28)
- IL22RA1 (interleukin 22 receptor subunit alpha 1)
- CDC14B (cell division cycle 14B)
- ADCY1 (adenylate cyclase 1)
- RASGRF1 (Ras protein specific guanine nucleotide releasing factor 1)
- AKAP17A (A-kinase anchoring protein 17A)
- SMYD3 (SET and MYND domain containing 3)
- ECPAS (Ecm29 proteasome adaptor and scaffold)
- GFAP (glial fibrillary acidic protein)
- CCNB2 (cyclin B2)
- ENPP1 (ectonucleotide pyrophosphatase/phosphodiesterase 1)
- TMEM230 (transmembrane protein 230)
- CFH (complement factor H)
- DBH (dopamine beta-hydroxylase)
- GLO1 (glyoxalase I)
- PRL (prolactin)
- ADCY9 (adenylate cyclase 9)
- CCDC144A (coiled-coil domain containing 144A)
- WSB2 (WD repeat and SOCS box containing 2)
- CCDC25 (coiled-coil domain containing 25)
- GNAT1 (G protein subunit alpha transducin 1)
- DTNA (dystrobrevin alpha)
- PDGFA (platelet derived growth factor subunit A)
- PPFIBP2 (PPFIB scaffold protein 2)
- APMAP (adipocyte plasma membrane associated protein)
- PTGDR (prostaglandin D2 receptor)
- ADRA1A (adrenoceptor alpha 1A)
- PAX8 (paired box 8)
- IL16 (interleukin 16)
- APEH (acylaminoacyl-peptide hydrolase)
- CCHCR1 (coiled-coil alpha-helical rod protein 1)
- HSPA1A (heat shock protein family A (Hsp70) member 1A)
- MOG (myelin oligodendrocyte glycoprotein)
- FRMPD1 (FERM and PDZ domain containing 1)
- CAPZA2 (capping actin protein of muscle Z-line subunit alpha 2)
- PDE6G (phosphodiesterase 6G)
- DYRK1B (dual specificity tyrosine phosphorylation regulated kinase 1B)
- BTBD2 (BTB domain containing 2)
- BUB1 (BUB1 mitotic checkpoint serine/threonine kinase)
- RUVBL1 (RuvB like AAA ATPase 1)
- COL11A1 (collagen type XI alpha 1 chain)
- FGA (fibrinogen alpha chain)
- ANO10 (anoctamin 10)
- UBR7 (ubiquitin protein ligase E3 component n-recognin 7)
- ADCYAP1 (adenylate cyclase activating polypeptide 1)
- IREB2 (iron responsive element binding protein 2)

Down-regulated or lower (79):
- PLXNA1 (plexin A1)
- TOR1A (torsin family 1 member A)
- CYP2C9 (cytochrome P450 family 2 subfamily C member 9)
- JPT2 (Jupiter microtubule associated homolog 2)
- AOAH (acyloxyacyl hydrolase)
- BTBD7 (BTB domain containing 7)
- IGFBP6 (insulin like growth factor binding protein 6)
- DMD (dystrophin)
- CMAS (cytidine monophosphate N-acetylneuraminic acid synthetase)
- ASGR2 (asialoglycoprotein receptor 2)
- C6orf62 (chromosome 6 open reading frame 62)
- SPX (spexin hormone)
- NR3C1 (nuclear receptor subfamily 3 group C member 1)
- GPAA1 (glycosylphosphatidylinositol anchor attachment 1)
- SGF29 (SAGA complex associated factor 29)
- CRYZ (crystallin zeta)
- CLDN7 (claudin 7)
- CDK10 (cyclin dependent kinase 10)
- BRCA2 (BRCA2 DNA repair associated)
- DAZAP2 (DAZ associated protein 2)
- CNOT4 (CCR4-NOT transcription complex subunit 4)
- FDFT1 (farnesyl-diphosphate farnesyltransferase 1)
- EHMT1 (euchromatic histone lysine methyltransferase 1)
- AQP1 (aquaporin 1 (Colton blood group))
- B4GALT1 (beta-1,4-galactosyltransferase 1)
- GDI2 (GDP dissociation inhibitor 2)
- ATP2C1 (ATPase secretory pathway Ca2+ transporting 1)
- KDM5A (lysine demethylase 5A)
- HADH (hydroxyacyl-CoA dehydrogenase)
- ZNF862 (zinc finger protein 862)
- DNAJC4 (DnaJ heat shock protein family (Hsp40) member C4)
- C2orf72 (chromosome 2 open reading frame 72)
- NOP16 (NOP16 nucleolar protein)
- PXN (paxillin)
- CIZ1 (CDKN1A interacting zinc finger protein 1)
- ARPC2 (actin related protein 2/3 complex subunit 2)
- ATP5F1D (ATP synthase F1 subunit delta)
- TRMT5 (tRNA methyltransferase 5)
- ADD3 (adducin 3)
- TLCD3A (TLC domain containing 3A)
- AP3S2 (adaptor related protein complex 3 subunit sigma 2)
- CALY (calcyon neuron specific vesicular protein)
- CCL5 (C-C motif chemokine ligand 5)
- BBX (BBX high mobility group box domain containing)
- EHD1 (EH domain containing 1)
- CCR3 (C-C motif chemokine receptor 3)
- CCR2 (C-C motif chemokine receptor 2)
- AAK1 (AP2 associated kinase 1)
- CCDC22 (CCC complex scaffolding subunit CCDC22)
- EIF4E2 (eukaryotic translation initiation factor 4E family member 2)
- CD36 (CD36 molecule (CD36 blood group))
- AIMP2 (aminoacyl tRNA synthetase complex interacting multifunctional protein 2)
- CAT (catalase)
- VAV3 (vav guanine nucleotide exchange factor 3)
- PLEKHM1 (pleckstrin homology and RUN domain containing M1)
- SH3BP5 (SH3 domain binding protein 5)
- CARMIL1 (capping protein regulator and myosin 1 linker 1)
- SYK (spleen associated tyrosine kinase)
- CACTIN (cactin, spliceosome C complex subunit)
- CALCB (calcitonin related polypeptide beta)
- ADAM23 (ADAM metallopeptidase domain 23)
- NUSAP1 (nucleolar and spindle associated protein 1)
- EIF1AX (eukaryotic translation initiation factor 1A X-linked)
- CLEC4M (C-type lectin domain family 4 member M)
- ELAVL1 (ELAV like RNA binding protein 1)
- CCR9 (C-C motif chemokine receptor 9)
- ALX3 (ALX homeobox 3)
- RAC2 (Rac family small GTPase 2)
- XBP1 (X-box binding protein 1)
- AGPAT4 (1-acylglycerol-3-phosphate O-acyltransferase 4)
- APOC4 (apolipoprotein C4)
- CASP1 (caspase 1)
- DR1 (down-regulator of transcription 1)
- DDX27 (DEAD-box helicase 27)
- GNA11 (G protein subunit alpha 11)
- CHD7 (chromodomain helicase DNA binding protein 7)
- CCND3 (cyclin D3)
- EIF4EBP1 (eukaryotic translation initiation factor 4E binding protein 1)
- DIP2A (DIP2 acetate--CoA ligase A)
